Organism: Homo sapiens
Source: Enrichr library MCF7 Perturbations from GEO
Set type: genes differentially expressed in MCF7 cells after a perturbation
Resource: http://www.ncbi.nlm.nih.gov/geo/

Up-regulated or higher (362):
ADSL AK3 ALDH18A1 AMD1 AP3S1 APEX1 AREG ARL6IP1 ARL8B ARLN ASNS ASS1 ATF4 ATP5MC2 ATP6V1F ATXN10 BAMBI BASP1 BEX2 BHLHE40 BLOC1S2 BNIP3 BNIP3L BTF3 BZW1
C12orf57 C15orf61 CAMLG CANX CBX3 CCNB1IP1 CCNG1 CCNI CD164 CD24 CDKN1B CHMP2B CHSY1 CIAO2A CISD1 CLPX CNIH1 COPS2 COPS6 COX7A2 COX7A2L COXFA4 CREG1 CRELD2 CRNDE
CSK DAD1 DARS1 DCPH1 DDIT4 DDOST DDT DDX21 DEK DHX40 DSP EEF1B2 EEF2 EEIG2 EI24 EIF1 EIF1B EIF2A EIF2AK1 EIF2S2 EIF2S3 EIF3A EIF3D EIF3E EIF3F
EIF3L EIF3M EIF4B EMC2 EMC4 ENO1 ENOPH1 EPB41L4A-AS1 EPCAM ETFA EXOSC8 FABP5 FAM162A FBL FMR1 FTL FZD6 GABARAPL2 GARS1 GAS5 GHITM GINS1 GLO1 GNG10 GNG5
GPI GPNMB GPR160 GSTO1 GTF2H2C GTF3C6 H3-3B HADHB HDAC2 HIGD2A HILPDA HINT1 HLTF HMGN4 HNRNPA1L2 HNRNPC HNRNPH1 HNRNPH2 HNRNPK HNRNPR HSP90AB1 HSP90B1 HSPA1A HSPA5 HSPA8
HSPB8 IARS1 ID1 ID2 ID3 IDH1 IER3 IER5 IFI30 IL20 IMP3 IMPDH2 INHBB IPO7 IRF2BPL IRX3 ISOC1 JOSD1 KCTD3 KIAA1191 KLF10 KTN1 LAMTOR5 LAPTM4B LDHA
LOC728825 LSM7 LTA4H LTAP1 MALAT1 MARCKSL1 MEST MIF MIR1244-3 MKNK2 MOAP1 MORF4 MORF4L1 MRFAP1L1 MRPL3 MRPS24 MRPS30 MSMO1 MT1HL1 MTHFD2 MTPN MXI1 MYC NAA50 NACA
NAE1 NAP1L1 NBPF11 NCOA4 NDRG1 NDUFB4 NDUFV2 NEAT1 NHERF1 NOA1 NONO NOP10 NOP53 NPTN NPY1R NRAS NSA2 NUCLEOLIN NUPR1 OAT OAZ1 ODC1 OSBPL9 OSTC OXA1L
PABPC3 PAIP1 PAN3 PAPOLA PCBP1 PCK2 PCMT1 PDHX PDIA3 PDIA4 PDIA6 PDLIM1 PFKM PGAM1 PGK1 PHB2 PHGDH PIM3 PLP2 PLS3 PMPCB PNRC1 POLR1D POLR2B PPA1
PPIB PPP1CC PRDX1 PRDX4 PSAT1 PSMG2 PTENP1 PTP4A1 PTTG1 RAB5A RAB6C RABGGTB RACK1 RAP1A RBX1 RCN1 RFX5 RHOC RPL10A RPL11 RPL12 RPL13A RPL13AP6 RPL14 RPL15
RPL17 RPL18 RPL18AP3 RPL19 RPL22L1 RPL23 RPL24 RPL26 RPL28 RPL29 RPL3 RPL34 RPL35A RPL36A RPL36AL RPL38 RPL4 RPL5 RPL7A RPL8 RPLP0P6 RPLP2 RPS11 RPS12 RPS14P3
RPS15 RPS3 RPS8 RPS9 RRAGD RSL24D1 RTRAF S100A14 S100P SAP18 SARAF SARS1 SCAF8 SCOC SDHA SEC11A SEC61B SEM1 SERINC1 SGPP1 SHLD2 SINHCAF SLBP SLC19A2 SLC25A3
SLC25A5 SLC25A6 SLC26A2 SLC38A2 SLC3A2 SLC7A5 SMDT1 SMIM26 SNHG1 SNHG29 SNHG32 SNHG6 SNHG8 SNRPD1 SNRPF SNX3 SPCS2P4 SRP14 SRP19 SRSF9 SSR2 ST13 STAG2 STARD7 SUMO2
SYPL1 TAF7 TBCC TCEAL1 TKT TM9SF3 TMED2 TMED7 TMEM126A TMEM14C TMEM258 TMEM263 TOB1 TOMM20 TOMM7 TOP2B TPBG TUBB2B TXNRD1 UBA2 UBA52 UBC UBL3 UFC1 UQCRC2
UQCRH VDAC2 VEGFA WASHC2C WDR82 WDR83OS XBP1 XPOT YES1 ZFAS1 ZNF217 ZNG1F

Down-regulated or lower (238):
ACTB, ACTG1, ADI1, ADRM1, AGR2, AGR3, AKR1C1, AKR1C3, AKT1, AMIGO2, ANXA2P2, AP2M1, AP2S1, ASF1B, ATIC, ATP5F1E, ATP5MC3, ATP5ME, ATP5MK, ATP5PF, ATP6AP1, ATP6V0D1, BANF1, BCAS3, BOLA2,
BZW2, CA2, CALM1, CALM2, CCND1, CCT3, CD63, CD81, CDIPT, CDK2AP1, CELSR2, CFL1, CHCHD1, CHCHD10, CHCHD2, CLIC3, COX6B1, COX6C, COX7B, CTSD, CXXC5, CYP1B1, DBI, DCAF6, DCXR,
DDX39A, DDX39B, DGKZ, DKK1, DYNC2I2, DYNLT3, ECHS1, EDF1, EEF1A1, EEF1A1P9, EEF1A2, EIF3B, ERH, EVL, FBP1, FLNA, FTH1, FTSJ3, G6PD, GLA, GNAS, H1-0, H2AC19, H2AX, H2AZ1,
H3P6, HIF1A, HMCN1, HMGB1, HMGN2, HMGN3, HNRNPA3, HSP90AA1, HSPB1, HSPH1, HUWE1, IFRD2, IGFBP4, IPO4, IRAK1, ISG15, KHDC4, KPNA2, KPNB1, KRT18, KRT19, KRT8, KYNU, LAMTOR1, LGALS3,
LPCAT1, LSR, MCM7, MEA1, MLPH, MMADHC, MRFAP1, MRPL27, MRPS23, MT-ATP6, MT-CO1, MT-CO2, MT-ND2, MT-ND3, MT-ND4, MTCH1, NAA38, NBPF15, NDUFA13, NDUFA3, NDUFAB1, NDUFB11, NDUFB9, NFKBIA, NICOL1,
NME1, NME1-NME2, NOMO2, NQO1, NR2F2, NRIP1, PA2G4, PABPC1, PAPSS2, PARK7, PEBP1, PFN1, PKM, PLOD3, POLR2G, PPDPF, PPIA, PPP1CA, PRSS23, PSMA6, PSMA7, PSMB4, PSMB6, PSMC4, PSMC5,
PSMC6, PSMD14, PSMD4, PSMD6, PTGES3, PTPRO, PTTG1IP, RAB5IF, RAD23A, RAN, RBM42, RPL21, RPL27, RPL30, RPL32, RPL37A, RPL39, RPL41, RPS13, RPS17, RPS18, RPS20, RPS21, RPS24, RPS26,
RPS3A, RRM2, RXRA, S100A11, S100A16, SAC3D1, SAPCD2, SET, SFN, SKA2, SLC25A1, SLC25A39, SLC39A6, SLIRP, SMARCD2, SNRPA, SNRPE, SNRPG, SPPL2A, SRM, SRP9, STARD10, STRA13, STUB1, SULF2,
SYTL5, TAGLN2, TALDO1, TAX1BP3, TBCA, TFF1, TIMP1, TMBIM4, TMEM64, TMSB10, TMSB4X, TPT1, TRAPPC1, TRIM28, TRIP13, TRIR, TSPAN13, TUBA1A, TUBA1B, TUBA1C, TUBB, TUBB3, TUBB4B, TUBB6, TUFM,
UBA1, UBE2S, UBE2V1, UCP2, UGDH, UQCRC1, UQCRQ, USP32P2, YBX1, YWHAB, YWHAE, YWHAQ, ZWINT

Gene list: siRNA against proteasome subunits GDS3367 mcf7:110
Study: GDS3367
